Organism: Homo sapiens
Source: Harmonizome dataset Carcinogenome Chemical Perturbation Carcinogenicity Signatures
Set type: small molecule perturbation
Association: gene-small molecule perturbation associations by differential expression of gene following small molecule perturbation
Measurement: gene expression by L1000 assay

Increased expression (24):
HMOX1, MYLK, WIF1, TXNRD1, GPER1, CAPN1, DDX42, MAST2, ZNF586, VGLL4, BLTP2, NR1H2, IDE, SDF2, GSR, GFOD1, SQSTM1, FLNA, UGDH, NUCB2, SUPT6H, CNRIP1, EMC3, ACTG2

Decreased expression (23):
- S100A8 (S100 calcium binding protein A8)
- TEX10 (testis expressed 10)
- CLPX (caseinolytic mitochondrial matrix peptidase chaperone subunit X)
- PPP2R3C (protein phosphatase 2 regulatory subunit B''gamma)
- TES (testin LIM domain protein)
- PRKCQ (protein kinase C theta)
- WASHC4 (WASH complex subunit 4)
- DYNLT3 (dynein light chain Tctex-type 3)
- DIPK1A (divergent protein kinase domain 1A)
- TLE1 (TLE family member 1, transcriptional corepressor)
- DNAJA3 (DnaJ heat shock protein family (Hsp40) member A3)
- COPS7A (COP9 signalosome subunit 7A)
- SERPINC1 (serpin family C member 1)
- KDM3A (lysine demethylase 3A)
- FBXO21 (F-box protein 21)
- PPIC (peptidylprolyl isomerase C)
- SERPINA4 (serpin family A member 4)
- PPP2R5E (protein phosphatase 2 regulatory subunit B'epsilon)
- CAB39 (calcium binding protein 39)
- TFDP1 (transcription factor Dp-1)
- EIF2B1 (eukaryotic translation initiation factor 2B subunit alpha)
- RLIG1 (RNA 5'-phosphate and 3'-OH ligase 1)
- GDF15 (growth differentiation factor 15)

Gene list: CRCGN015_MCF10A.WT.HP_24H:E18
propyl gallate 11.16 um perturbation at 24 h in MCF10A.WT.HP (Carcinogenome)
